CPC006 LOVO 6H-BRD-K05649647-20.0
Homo sapiens, Enrichr library LINCS L1000 Chem Pert

Set type: genes differentially expressed after treatment with a drug or compound
Resource: https://clue.io/

Up-regulated or higher (79):
- ABCA5 (ATP binding cassette subfamily A member 5)
- ABCA6 (ATP binding cassette subfamily A member 6)
- ACP1 (acid phosphatase 1)
- ADH5 (alcohol dehydrogenase 5 (class III), chi polypeptide)
- AKR1C2 (aldo-keto reductase family 1 member C2)
- ALDH18A1 (aldehyde dehydrogenase 18 family member A1)
- APEH (acylaminoacyl-peptide hydrolase)
- APOA1 (apolipoprotein A1)
- ASF1A (anti-silencing function 1A histone chaperone)
- ASRGL1 (asparaginase and isoaspartyl peptidase 1)
- ATP11B (ATPase phospholipid transporting 11B (putative))
- C1orf56 (chromosome 1 open reading frame 56)
- C5 (complement C5)
- CA14 (carbonic anhydrase 14)
- CACNA1G (calcium voltage-gated channel subunit alpha1 G)
- CAT (catalase)
- CBLL1 (Cbl proto-oncogene like 1)
- CCDC144A (coiled-coil domain containing 144A)
- CCL25 (C-C motif chemokine ligand 25)
- CD47 (CD47 molecule)
- CDHR1 (cadherin related family member 1)
- CLCNKB (chloride voltage-gated channel Kb)
- CLIP1 (CAP-Gly domain containing linker protein 1)
- COPS7A (COP9 signalosome subunit 7A)
- CORIN (corin, serine peptidase)
- CPA4 (carboxypeptidase A4)
- CRTAP (cartilage associated protein)
- DKFZP434A062 (uncharacterized LOC26102)
- DNAH9 (dynein axonemal heavy chain 9)
- DNMT3L (DNA methyltransferase 3 like)
- ENSA (endosulfine alpha)
- ENTREP3 (endosomal transmembrane epsin interactor 3)
- EPB41L1 (erythrocyte membrane protein band 4.1 like 1)
- EPN2 (epsin 2)
- ERBB3 (erb-b2 receptor tyrosine kinase 3)
- ESPN (espin)
- FAM131B (family with sequence similarity 131 member B)
- FAM234B (family with sequence similarity 234 member B)
- FRS3 (fibroblast growth factor receptor substrate 3)
- FSCN1 (fascin actin-bundling protein 1)
- FTSJ1 (FtsJ RNA 2'-O-methyltransferase 1)
- GAPDH (glyceraldehyde-3-phosphate dehydrogenase)
- GOLGA2 (golgin A2)
- GOLGB1 (golgin B1)
- HAX1 (HCLS1 associated protein X-1)
- HBB (hemoglobin subunit beta)
- HNRNPA3 (heterogeneous nuclear ribonucleoprotein A3)
- IFNA2 (interferon alpha 2)
- IL16 (interleukin 16)
- ITFG2 (integrin alpha FG-GAP repeat containing 2)
- ITGA2B (integrin subunit alpha 2b)
- JUN (Jun proto-oncogene, AP-1 transcription factor subunit)
- KAT7 (lysine acetyltransferase 7)
- KHDRBS3 (KH RNA binding domain containing, signal transduction associated 3)
- LETM1 (leucine zipper and EF-hand containing transmembrane protein 1)
- MARS1 (methionyl-tRNA synthetase 1)
- MAU2 (MAU2 sister chromatid cohesion factor)
- MTMR7 (myotubularin related protein 7)
- NR0B2 (nuclear receptor subfamily 0 group B member 2)
- PDE4DIP (phosphodiesterase 4D interacting protein)
- PKIG (cAMP-dependent protein kinase inhibitor gamma)
- PLS1 (plastin 1)
- PLXNB1 (plexin B1)
- PODXL (podocalyxin like)
- POLD4 (DNA polymerase delta 4, accessory subunit)
- PPP2R5D (protein phosphatase 2 regulatory subunit B'delta)
- PRKAG2 (protein kinase AMP-activated non-catalytic subunit gamma 2)
- PRKCI (protein kinase C iota)
- PRY (PTPN13 like Y-linked)
- PTPN6 (protein tyrosine phosphatase non-receptor type 6)
- RRP1B (ribosomal RNA processing 1B)
- SLC29A1 (solute carrier family 29 member 1 (Augustine blood group))
- SLC30A10 (solute carrier family 30 member 10)
- TAFAZZIN (tafazzin, phospholipid-lysophospholipid transacylase)
- TBX2 (T-box transcription factor 2)
- WSB2 (WD repeat and SOCS box containing 2)
- XK (X-linked Kx blood group antigen, Kell and VPS13A binding protein)
- ZNF821 (zinc finger protein 821)
- ZNF83 (zinc finger protein 83)

Down-regulated or lower (52):
ACAA2, ZZEF1, ALOX5AP, AKAP10, CCDC40, ZSCAN16, HLTF, APC2, TMEM109, LINC01565, FZD1, ZNF783, CCDC33, ESRRA, KIT, NALF2, CLN3, ZSCAN12, GRIN1, EML3, CTSE, NRSN2, ADRB3, CCL19, DCPS,
IMPG1, PLEKHH3, ALDH9A1, ZNHIT3, BACE2, CPOX, ID2, ATOX1, AHCYL2, ZNHIT6, NRTN, ZNHIT2, FPR2, ZYX, EXTL1, CDC42BPA, FKBP4, LHX1, CENPC, GMDS, CYLC1, ZNF79, DCP1A, SQOR, MTCL1,
UBE3C, APLNR
